Set: MCF7 CYCLOCYTIDINE HCL 10NM 24H
Species: Homo sapiens
Database: Enrichr library Sciplex Drug Perturbation Signatures 2025
Set type: genes differentially expressed after treatment with a drug or compound
Resource: https://jaspar.elixir.no/

Up-regulated or higher (500):
ABCA12, ABHD2, ADAMTS19, ADCY1, ADCY9, ADIPOR2, ADNP, AGR2, ANKRD17, ANKRD28, ANKRD52, ANP32B, APOD, APPBP2, ARHGEF11, ARHGEF3, ARL15, ARL3, ARMC9, ARMH4, ARPC2, ARRB1, ARSD, ARSG, ASH2L,
ATAD2, ATG7, ATP1A4, ATP1B1, ATP2B4, ATP5F1D, ATP6V1C1, ATP8B1, ATP9A, ATRX, AURKAIP1, AVL9, BABAM2, BACE1, BCL7A, BCL7C, BMP7, BPTF, BRI3BP, CACUL1, CADM1, CALM1, CALR, CANX, CAPNS1,
CARM1, CBR4, CBX5, CCSER2, CCT4, CD151, CD24, CDC42, CDC42SE2, CDK12, CDKAL1, CDR2, CDV3, CELSR2, CENPB, CENPN, CENPP, CEP128, CHD4, CHD7, CHSY1, CLASP2, CLU, CNKSR3, CNOT2,
COPA, COX4I1, COX6A1, COX6C, COX7A2, CREBBP, CRK, CSDE1, CSNK1A1, CST3, CTBP2, CTDSPL, CTDSPL2, CTNND2, CTSA, CTTN, CUEDC1, CXXC5, CYB561, D2HGDH, DCDC2, DDX5, DDX50, DDX6, DGKD,
DGKE, DHCR24, DHTKD1, DHX40, DIAPH1, DIP2B, DIP2C, DMAC2L, DMXL1, DMXL2, DNAJC13, DNAJC3, DNAJC5, DNM1, DNMBP, DOK7, DPP8, DSCAM, DST, DYNC2I2, DYNLL2, EEF1A1, EFL1, EHMT1, EIF2S3,
EIF3E, EIF4G3, EIF5, EMC3, EP400, EPG5, EPHA4, EPS15, ERBB3, ERBB4, ERGIC1, ERMP1, ETFA, EXOC7, FAM168A, FAM168B, FAM193B, FAM234A, FANCC, FANCD2, FARSA, FAXDC2, FBXL17, FBXW11, FLNA,
FLNB, FREM2, GABPB1, GALNT15, GAREM1, GATA3, GATAD2B, GFRA1, GLB1, GLCCI1, GLI3, GMDS, GNA14, GNB1, GNGT1, GOLGB1, GOLM2, GPATCH2, GPR137C, GREB1, GRINA, GRN, GTF3A, GTF3C2, GXYLT1,
H2BC8, H3C4, HADHB, HBP1, HDGF, HEBP2, HELLS, HIPK1, HIVEP3, HM13, HMGCR, HNRNPU, HSP90AA1, HUWE1, IGFBP4, IL6ST, INHBB, INTS2, IQANK1, IQGAP1, IRX3, ITSN2, JAK1, KANSL1, KANTR,
KAT6B, KATNBL1, KDELR1, KDM3B, KLHDC10, KMT2C, KPNB1, KTN1, LAPTM4B, LARGE1, LATS2, LDLRAD4, LIMS1, LMBR1, LMBRD2, LNPEP, LRBA, LRIF1, LRP1B, LY6E, LYST, MACF1, MAD1L1, MAPK14, MAZ,
MDM2, MED13, MELK, MGMT, MKI67, MLEC, MPP2, MPRIP, MRE11, MTO1, MUC1, MXD4, MYCBP2, MYDGF, MYH14, MYO5A, MYO9A, MZT2A, N4BP3, NBEAL1, NDUFAB1, NDUFAF6, NEBL, NEK7, NF1,
NHP2, NOP58, NPM1, NR2F2, NRG3, NSD1, NSD3, NT5DC2, NUP153, NUP155, NUP188, NUP214, NXNL2, OAZ1, P4HA1, PABPC1, PARD3, PARP4, PATZ1, PCBD2, PCBP2, PCM1, PCNX1, PCNX4, PCYOX1,
PDE8A, PFDN5, PGCKA1, PGRMC1, PHACTR2, PHC3, PHYKPL, PIAS2, PKMYT1, PKN2, PLEKHA5, PLEKHB2, PMEPA1, PPIB, PPM1H, PPP1CB, PPP1R12A, PPP1R13B, PPP2R5A, PRELID1, PREX1, PRKDC, PRRC2C, PSD3, PSMA3,
PSMA7, PSMD1, PSPC1, PTBP1, PTP4A2, PTPN11, PTPN13, PTPN2, PTPRA, QSER1, R3HDM1, RAB11FIP3, RAB31, RABL6, RACK1, RAD23B, RAD51C, RBBP4, RBBP8, RBFOX2, RBM15, RBM33, RC3H2, RCAN2, RCC2,
REEP5, RET, REV3L, RFX3, RIC1, RNF168, ROBO1, RPL12, RPL19, RPL27, RPL3, RPL37, RPL37A, RPL38, RPL39, RPL5, RPL7A, RPLP1, RPS10, RPS11, RPS13, RPS15A, RPS18, RPS21, RPS23,
RPS24, RPS27, RPS3, RPS4X, RPS5, RPS6, RPS6KA3, RPS7, RPS8, RPSA, RRBP1, RSL24D1, RSRC1, SACK1B, SAPCD2, SASH1, SCAF11, SCAF8, SCD, SCFD1, SEC61A1, SEC63, SENP6, SEPHS2, SERF2,
SERINC1, SERPINA2, SESN2, SESTD1, SET, SETD2, SEZ6L2, SFTPA2, SFXN1, SFXN2, SIDT1, SIPA1L1, SKP1, SLC12A2, SLC1A5, SLC25A2, SLC30A6, SLC35F6, SLC38A1, SLC38A9, SLC39A11, SLC39A6, SLC4A10, SLC52A2, SLC71A2,
SLC7A1, SLC7A2, SLC7A5, SLCO3A1, SMARCC1, SMC3, SMIM14, SMYD3, SNF8, SNX2, SNX30, SOX4, SPATA17, SPIDR, SPNS1, SPPL2A, SPTSSB, SREBF2, SRRM1, SRRM2, SSR1, SSR2, STARD13, STC1, SUMF1,
SURF4, SYNGR2, TANC1, TANC2, TAX1BP1, TBC1D2B, TBL1X, TET3, TFF1, TFF3, TGOLN2, TMBIM6, TMCC1, TMED9, TMEM120B, TMEM131, TMEM150C, TMEM178B, TMEM64, TMEM97, TMX1, TNFRSF12A, TNPO3, TOB1, TOGARAM1,
TOM1L1, TPI1, TPT1, TRAM2, TRAPPC8, TRPC4AP, TRPS1, TTC3, TTI1, TTLL10, TUG1, TXNDC12, TXNRD3, UBAP1, UBE2G1, UBE2K, UBE2R2, UBE3C, UBE4B, UBL3, UBL4A, URI1, USP22, USP48, VAV2,
VEZF1, VEZT, VKORC1, VPS41, VSIG10, WAC, WDFY3, WDPCP, WDR33, WWOX, XBP1, XPO1, ZBTB7A, ZDHHC21, ZFAND3, ZFP36L2, ZFR, ZMYND8, ZNF106, ZNF518A, ZNF710, ZNF91, ZRANB1, ZRANB3, ZZEF1

Down-regulated or lower (499):
STAT1 SAMD4A UBE2E2 UGDH HADHA RNF216 TSC22D2 ITGB1 KLHL20 CCSER1 TIMM50 BSG PRKD2 HSPB1 PDSS2 LRPPRC RAB40C ZNF609 TPM1 NCOA2 NIPAL2 EXOC4 MRTFB GPS1 ATP9B
SOCS4 ISG15 SLTM POLR2A IDI1 EVPL CELF1 SLC25A21 YWHAZ SULT2B1 CADPS2 MPP7 ABHD18 VPS13B NCOA3 POLR2L BTRC STAT3 TACSTD2 MAML3 TOP2B USO1 AFF4 TSC22D1 UBE3A
IDH2 SLC20A2 PCDHB16 KRT19 WWP1 WAPL RTN3 TIAM2 SKIL CAMK1D NR4A1 RNF24 PDE7A SINHCAF PRC1 CMC2 TMTC3 GAPDH GREB1L MAP3K5 PIK3CB ZNF331 ENOSF1 SYT1 LCORL
AFG3L2 SYAP1 ZHX2 GIPC1 KMT2E AGAP3 FERMT2 GTF2IRD2B RUNX1 SMC4 ABCC5 PCSK6 MAP1LC3B LEMD2 MAP2K5 SF3B3 PER2 KCNK6 AUTS2 NELL2 CASK CD9 RPLP0 ESYT1 RMND1
CCDC6 PEAK1 NEDD9 RCC1L UNC45A KRT8 UBE2J2 SCAI MLPH LRRFIP1 SYNJ2BP ATXN7L1 ANKS1B SCRN1 GPHN REST TMEM87A SLC8B1 ZNF611 JUP N4BP2L2 EIF4G1 FUT8 SULF2 GLG1
RNF138 B4GALT1 VKORC1L1 ETF1 EIF3B DENND4C SYTL2 HLTF PTGES3 DHX15 SHANK2 BLTP3A PRAG1 NHERF1 TGFB2 CTCF PTPRK PLCB1 WDR45 RUFY1 NAA25 RPS25 ZBTB4 NCAM2 GRHL2
GALNT6 ZDHHC7 ALMS1 HID1 TNRC6B STX8 KDM2A IFIT1 USP7 SOAT1 WIPF1 BAG3 KRT80 EPB41L2 ZC3HAV1 EIF2AK2 BCAS3 PPDPF TSPAN15 LPP LITAF MAN1A1 MAPKAPK2 ATF7IP MAP3K20
PAN3 EIF4A1 ITPKC CRTAC1 COXFA4 RALGPS1 DRC8 SCMH1 UBE2H SH3BP5 NUFIP2 PLXDC2 IFI6 FANCM RECQL5 CFDP1 SAMD9 VGLL4 TLE1 HMGB1 MACROD1 MYO10 AP1B1 ZCCHC7 MACC1
MIA2 SCLT1 CD81 SOS2 NAALADL2 SETD5 OSBPL10 TIMP3 YY1 LDLRAD3 GALNT2 ARMH3 MICU1 ANK3 CTNNB1 BCL2L11 CDC73 AKAP11 DENND1A NEMF RBM39 VAPA PAFAH1B1 EHBP1 AP2M1
USP8 SNRPD2 BIRC6 DPYD PRSS23 TRIM24 ZNF217 ASF1B UVRAG DDX56 NPAS3 PPM1F SLC25A29 TUFM ARHGEF12 RAB7A NPC2 ERRFI1 RHEB GTPBP4 PBX1 TBC1D32 GPC6 FGF13 SEC31A
MARK4 RAB10 ARL6IP6 TMSB10 RNASE3 MTSS1 APRT PARP14 RABGAP1L NCOA1 TRIM28 CRY1 AHCTF1 SMURF2 SPAG9 TRA2B NFAT5 PPIG UBR2 TRA2A HDGFL3 DLG5 SLC35E3 TOP1 TRMT112
SLC16A6 ANXA2 TUFT1 DENND1B TRERF1 MYO1E MYO1D PRRC2B HERC4 PARP1 SCAMP2 TAOK1 ATXN3 NAPG VMP1 SSBP3 MYOF RHOD UBC ANXA4 ATF7IP2 TNPO1 AP1M2 TMOD3 PDS5B
WSB1 KRT18 PIP5K1A ELAPOR1 ZNF785 VCP ZMYND11 ELL2 PARP9 CLIC4 DHX36 CELSR1 IP6K2 BCL2 ITPRID2 AKAP10 PRKAG1 PDLIM7 PTPN21 FANCA PRKCA TNKS2 PPP4R3B EIF3G CUL3
BAZ2A MROH1 ADAM15 PDXK H3-3B RAB11FIP1 SATB2 WASF2 SRP72 NFATC2 LRMDA LMNA HNRNPC PUM1 BCL2L1 LRSAM1 TPM3 CNTRL ARHGAP11B CAMK2D RXRA RAB6A R3HDM2 GPATCH8 TAF1
BCAS1 SH3BGRL PKM TCAF1 DTNA ELOF1 TCF12 RPRD2 SVIL RHOBTB3 PIP4K2A S100A11 TPM4 RALY ARFGEF2 NR4A2 IFITM3 CPT1A CPA6 CACNG4 ESR1 NRDC ASCC3 TNRC18 HIF1A
PACS1 CDC123 WEE1 LUC7L SRGAP2 NUP98 LOC112694756 PHF14 PSMC5 KYNU HS3ST3A1 PDCD4 MYL12A NOS1AP SEPTIN9 MTHFD1L IFI27 TJP1 AZIN1 FTO UBR1 NECAB1 WARS1 EVL TENT2
FGD4 MAST4 TAMM41 EXOC6B RNASE1 SETD3 ZNF804B SHROOM2 NHSL1 N4BP1 PHIP EPS15L1 KLF6 PRICKLE2 LDLR CRABP2 SF3B2 KDM5B MGP MYL6 CASTOR2 REPS1 APBB2 RTF2 FAM177A1
XPO4 PLEKHA6 HSDL2 S100A10 DNMT1 RDX EZR ACTN1 USP15 ZNF367 MIDEAS CHD6 CLDN4 NR4A3 MAGI3 LSG1 CMTM4 RNF19A RLF SELENOI PIEZO1 DEGS2 MAP4K4 CAPZB EEF1A2
SMAD3 EPB41L5 TPD52L1 ZNF592 CAPZA1 IPO7 YWHAE RALGPS2 AK1 RBPJ RAD21 SAP130 MALRD1 INPP4B LYPD6B DNAJA1 MYH9 RPS6KB1 MAP3K14 PPP3CA CCDC170 PPM1D CEP83 YY1AP1 CDK17
GABPB2 HEATR5B DDX17 ATP5MC1 ACTG1 ITCH AEBP2 GALNTL6 FMN1 FNDC3B ANKRD11 AMBRA1 ST7L AKAP8L GTF2I GPRC5A FAM13B DPH6 GTF2IRD1 BICRAL TBC1D5 JMJD1C SFMBT2 CAMSAP2
